# Melatonin-2000 mg/kg in Corn Oil-Rat-Liver-1d

Organism: Rattus norvegicus
Source: Enrichr library DrugMatrix
Set type: genes differentially expressed in rat or human cells and tissues after a compound
Resource: https://ntp.niehs.nih.gov/drugmatrix/

Up-regulated or higher (293):
Atp5po, Pcyt2, Ppif, Coq3, Sult1a1, Tsen34, Ndufb5, Akr1d1, Apol9a, Mrpl17, Gars1, Slc22a18, Hadhb, Slc27a2, Acaa1b, Lamp1, Atp5f1a, Havcr1, Ncln, Pck1, Bcap31, Mtss1, Pdk2, Rps19, Aox1,
Reep6, Eef2, Ywhah, Cfl1, Cyp2c6, Mcrip2, Micos10, Creg1, Tcea3, Rpl12, Prdx1, Abcc2, Cpt2, Cyp8b1, Mif, Cebpa, Irf9, Ubqln1, Hnrnpf, LOC120102456, Slc25a3, Stbd1, Agt, Slc48a1, Usp14,
Akr1a1, Auh, Ldhal1, Slc25a10, Rps8, Rbm3, Ppp1cb, Stradb, Ak2, Ran, Pbld1, Nqo1, Rpl10a, Cdv3l1, Timm13, Acads, Slc38a3, Nomo1, Acat1, Mrpl18, Pmpca, C13h1orf115, Nme2, Acsl4, Prkar1a,
Chpt1, Cyp17a1, Mlycd, Cmpk2, Cbs, Ctbp1, Oasl, Gtf2h5, Hspe1, Cyp7a1, Xylb, Psme4, Usf2, Psma4, Ftcd, Rack1, Esd, Rpl6, UGT1A6, G0s2, Srm, Larp4b, Trim5, Cltc, Ctsd,
Ptpn11, Gstp1, Pon2, Cisd3, Irf7, Akr7a3, Ephx1, Park7, Eif3h, Pitrm1, Usp5, Atp5mc3, Orm1, Tcp1, Hp, Paics, Acox2, Sult1e1, Tmed2, Ndufb10, Retsat, Hikeshi, Lyplal1, Ahcy, Afg3l2,
Cidea, Smim14, Arf4, Psat1, Sdcbp, Npm1, Rnf10, Acaa2, Rpsa, Hmgcr, Gys2, Ndufb7, Psmb7, Hmgn1, Nupr1, Arf5, Canx, Cept1, Gstt3, Zfand6, Usp18, Furin, Srsf5, Hspa8, Acsm2,
Sorbs1, Hspb8, Ak3, Alas1, Nedd8, Wdr83os, Tsku, Stard7, Rsad2, Pnpla2, Atp5mf, Cpt1a, Ugt2b15, Gadd45a, Irak1, Bri3, Selenow, Pgk1, Emc3, C1qbp, Glyatl2, Prdx2, Cops6, Fbp1, Creld1,
Mgst1, Vdac2, Herpud1, Ndufa3, Samd9, Rdh16, Pigr, Osgin1, Pgrmc1, Abcc3, Pgls, Phb2, Stat1, Uqcrh, Pcbp1, Kdelr1, Ninj1, Ifit3, Polg, Ugp2, Ndufa5, Stmp1, Gstm1, Shfl, Rnasek,
Cycs, Vmp1, Pgcka1, Fetub, Snrpel1, Rpl39, Hnrnpm, Chchd3, Decr1, Rbis, Enpp2, Gclc, Akr1c14, Cox7b, RGD1564906, Ppcs, Slc22a1, Rps6, Acox1, Ifit2, Hprt1, Fam162a, Grpel1, Gsr, Ugdh,
Rbbp7, Slc25a33, Dmgdh, Ndufv2, Rps10, P4hb, Cyp1a2, Tmed9, Abcb6, Cox5a, Haao, Rnf139, Cyb5a, Stard10, Psmd2, Pck2, Tmem150a, C1h19orf12, Tgoln2, Kdelr2, Spcs3, Nudt7, Tmt1a, Rab5if, Slc4a2,
Ptcd3, Rps20, Lrpprc, Got2, Atp5pb, Pold4, Cxcl10, Hibadh, Tmem14c, Exosc5, Hadh, Hmox1, LOC679725, Selenbp1, Trappc13, Mov10, Ubl3, Immt, Os9, Fmo3, Bkgd, Nme1, Wsb2, Ifit1, Tmem205,
Pnpt1, Ptgr1, Oas1k, Cyp3a23-3a1, Pdia3, Tfrc, Pgam1, As3mt, Dstn, Fkbp11, Cldn3, Eif4ebp1, Slc37a4, Slc3a2, Gsta2, Srxn1, Atp5f1d, Gclm

Down-regulated or lower (307):
Cth, Vps29, Lypla1, Hacl1, Btg2, Cyp2c22, Stac3, Maob, Tacr1, Dnaja2, Klkb1, Puf60, RT1-Da, Alcam, Dapk1, Pgap6, Avpr1a, Gldc, Pnp, Dgat2, Azgp1, Dnase1l3, Acsl1, Bach1, Nsdhl,
Iftap, Sdc2, Depp1, Agxt2, Ebp, Cd36, Nptxr, Insig2, Cd74, Ctsh, Acta2, Cd302, Cyp2a2, Prodh1, Hrg, Papss2, Pitpnb, Ddc, Notch2, Selenop, Sar1b, Iah1, Katnbl1, Rpl23, Slc38a2,
Adora3, Cxcl12, Tst, Manf, Lipc, Dpys, Cdc50a, Apoc1, Htra1, Polr2c, Kat2b, Aldh3a2, Vkorc1, Pnrc1, Vtn, Serpina10, Serf2, Idi1, Map2k5, Asic3, Serpina3m, Gucy1b2, Gamt, Slco1a1, Calm2,
Use1, Eef1b2, Cyp3a18, Aifm1, Oaf, Ppp1r3c, Hmga2, Plg, Echdc1, Adi1, C18h18orf32, Gbe1, C4bpb, Echdc2, Lamtor1, Acadl, Itm2c, C3, Prelid1, Rnls, Kcna2, Ctss, Lsr, Pemt, Rrp7a,
Ces1c, Nt5e, Gnmt, Serpina3n, Hsd17b6, RGD1565157, Ca3, Mgat4b, Ehhadh, Psmc2, Urah, Rarres2, Mtarc1, Uox, Rps17, HSD3B, Cyp2e1, C4bpa, Comt, Rdh11, Rai14, Baat, Grhpr, Clu, Cops9,
Pah, Mrpl15, Plpp3, Cyp2c11, RGD1561181, Reln, Slc22a7, Fth1, Rcbtb2, Abcb11, Ndufb11, C9, Sdf2l1, Prodh2, Khk, Slc6a13, Babam2, Gdi2, Asgr2, Rpl10, Hal, Pccb, Fabp7, Mat1a, C1qa,
Pacc1, Slc19a2, Prdx4, Secisbp2l, Slpi, Pklr, Fdft1, Tmem176a, Alb, Acss2, Pkdcc, Itih3, Tmem97, Clpx, Fmo1, Slc25a30, Nr1h3, Apoa2, Sult2a1, Rnase4, Apcs, Msmo1, Tyrobp, Prph, Snx24,
Yrdc, Slco2b1, Fabp1, Acsl3, Nrep, Sumo3, Smad5, Ldha, Serpina3c, Hmgcs1, Pmvk, Etfb, Amacr, Nme3, LOC120101643, Nfe2l2, Upb1, Rps6kb1, Carhsp1, Dio1, Napa, Gckr, Slc25a25, Hao2, Cmbl,
Sc5d, Mpc1, Adtrp, Naxe, Kynu, Pttg1ip, Glul, Snrnp25, Mtarc2, Msrb1, Cyp51, Slc10a1, Npc2, Serpind1, G6pc1, Alad, Crot, Plbd1, Fads2, Cp, Cdo1, Ccl6, Zfp36l1, Dynlt3, Hacd2,
Tspan12, Tsc22d1, Banf1, Mcee, Acly, Diaph1, Mrps5, Cdh1, Mtch2, Rab38, Gusb, H1f0, Sparc, Cpn1, Plaat3, Akap4, Popdc2, Cyp4f6, Pon1, Pts, Pxmp2, Dusp2, Apoa1, Cfi, Pecr,
Otc, Fads1, Psmg1, Glod5, Trap1, Serping1, Gc, Cisd1, C1qb, Cdipt, Spp2, Mrfap1, Tat, Srd5a1, Cdc42, Pabir1, Ivd, Nit2, Itih4, Plrg1, Mvd, Nlgn2, Adh1c, Ghdc, Ostf1,
F10, Tprg1l, Dlc1, Ang, C1qc, Isca2, Abca8a, Mvk, Adipor2, Anapc11, Lage3, Cpb2, Atp6v0b, Vps51, Lrp1, Rida, Swi5, Naxd, Echs1, Prkd3, Sub1, Capn15, Amfr, Hspa5, Fasn,
Fgb, Adamtsl4, Fcna, Ndufb8, Aif1, Rbp1, Abcc6
